Organism: Homo sapiens
Source: Harmonizome dataset Tahoe Therapeutics Tahoe 100M Perturbation Atlas
Set type: drug perturbation
Association: gene-drug perturbation associations by differential expression of gene following drug perturbation
Measurement: gene expression by RNA-seq

Increased expression (100):
AKAP12, FAM13A, GBE1, MAP1B, HSP90AB1, CDH10, ZNF292, FNBP1, ITPRID2, REV3L, PABPC1, MEIS2, MEF2A, P4HA1, DST, CENPF, NFAT5, SOS1, PLAT, HILPDA, SCN9A, LRRFIP1, IGF2, DPH6, CSNK1A1,
TOP2A, ERRFI1, CEMIP2, PDE3A, KDM2A, NDRG1, PHF3, RBPJ, STAT3, UBA6, MYO6, UBR5, NAMPT, SOX9, NUCKS1, NUFIP2, YEATS2, ESYT2, FOXO3, LGR5, PCBP3, WWTR1, RNMT, FNDC3B, TET2,
WDR26, KMT2E, KDM5B, MXI1, SETD5, LIMS1, SCAF11, SET, BNIP3, CEMIP, PFKFB4, XRN1, STARD4, SCARB1, NGLY1, TRIO, BHLHE40, RSL1D1, PTTG1IP, IPMK, ITGA1, YTHDC1, PRKRIP1, VMP1, ANKIB1,
P4HB, AKAP10, EYA1, ZFC3H1, RBMS1, RNF145, PIAS2, BCLAF1, VGLL4, FRYL, RTN4, CRH, EPHA3, CCNY, CANX, ZMYM2, DSCAM, BTG1, IFI16, REL, SCG2, ASH1L, RBM5, MYH10, COL4A5

Decreased expression (100):
- DDX1 (DEAD-box helicase 1)
- LSAMP (limbic system associated membrane protein)
- VCL (vinculin)
- ZSWIM6 (zinc finger SWIM-type containing 6)
- NALF1 (NALCN channel auxiliary factor 1)
- RPL23 (ribosomal protein L23)
- ACTG1 (actin gamma 1)
- TPT1 (tumor protein, translationally-controlled 1)
- RPLP1 (ribosomal protein lateral stalk subunit P1)
- EXT1 (exostosin glycosyltransferase 1)
- HSPA5 (heat shock protein family A (Hsp70) member 5)
- PTMA (prothymosin alpha)
- NRG1 (neuregulin 1)
- RPL34 (ribosomal protein L34)
- VIM (vimentin)
- CADM2 (cell adhesion molecule 2)
- RPL38 (ribosomal protein L38)
- COL1A1 (collagen type I alpha 1 chain)
- RBMS3 (RNA binding motif single stranded interacting protein 3)
- TMSB10 (thymosin beta 10)
- RPL37A (ribosomal protein L37a)
- RPS6 (ribosomal protein S6)
- THSD4 (thrombospondin type 1 domain containing 4)
- RPL35A (ribosomal protein L35a)
- HNRNPA2B1 (heterogeneous nuclear ribonucleoprotein A2/B1)
- RPL27 (ribosomal protein L27)
- TPM1 (tropomyosin 1)
- SLIT2 (slit guidance ligand 2)
- TPST1 (tyrosylprotein sulfotransferase 1)
- DDX5 (DEAD-box helicase 5)
- RPL9 (ribosomal protein L9)
- RPS24 (ribosomal protein S24)
- PRKCA (protein kinase C alpha)
- MSI2 (musashi RNA binding protein 2)
- RPS20 (ribosomal protein S20)
- EIF1 (eukaryotic translation initiation factor 1)
- NAP1L1 (nucleosome assembly protein 1 like 1)
- HNRNPH1 (heterogeneous nuclear ribonucleoprotein H1)
- LUC7L3 (LUC7 like 3 pre-mRNA splicing factor)
- RPS23 (ribosomal protein S23)
- RPL31 (ribosomal protein L31)
- LMNA (lamin A/C)
- PDZRN3 (PDZ domain containing ring finger 3)
- GREM2 (gremlin 2, DAN family BMP antagonist)
- EGR1 (early growth response 1)
- RPL19 (ribosomal protein L19)
- PKM (pyruvate kinase M1/2)
- LPIN1 (lipin 1)
- RPS19 (ribosomal protein S19)
- HSP90AA1 (heat shock protein 90 alpha family class A member 1)
- PTPRK (protein tyrosine phosphatase receptor type K)
- IMMP2L (inner mitochondrial membrane peptidase subunit 2)
- RPS8 (ribosomal protein S8)
- DYRK1A (dual specificity tyrosine phosphorylation regulated kinase 1A)
- MED13 (mediator complex subunit 13)
- DNM3 (dynamin 3)
- ZNF804A (zinc finger protein 804A)
- ZFAND3 (zinc finger AN1-type containing 3)
- ANTXR1 (ANTXR cell adhesion molecule 1)
- KCNIP4 (potassium voltage-gated channel interacting protein 4)
- RPLP0 (ribosomal protein lateral stalk subunit P0)
- RPS12 (ribosomal protein S12)
- POTEF (POTE ankyrin domain family member F)
- PDLIM5 (PDZ and LIM domain 5)
- H3-3B (H3.3 histone B)
- RABGAP1L (RAB GTPase activating protein 1 like)
- RPTOR (regulatory associated protein of MTOR complex 1)
- RPL12 (ribosomal protein L12)
- LOC112694756 (uncharaterized LOC112694756)
- HUWE1 (HECT, UBA and WWE domain containing E3 ubiquitin protein ligase 1)
- LPP (LIM domain containing preferred translocation partner in lipoma)
- TLE4 (TLE family member 4, transcriptional corepressor)
- GMDS (GDP-mannose 4,6-dehydratase)
- UNC5C (unc-5 netrin receptor C)
- S100A6 (S100 calcium binding protein A6)
- RPLP2 (ribosomal protein lateral stalk subunit P2)
- UBAP2 (ubiquitin associated protein 2)
- JPT1 (Jupiter microtubule associated homolog 1)
- ANKS1B (ankyrin repeat and sterile alpha motif domain containing 1B)
- DACH2 (dachshund family transcription factor 2)
- GLCCI1 (glucocorticoid induced 1)
- CDH13 (cadherin 13)
- SLC38A2 (solute carrier family 38 member 2)
- MAP2K4 (mitogen-activated protein kinase kinase 4)
- RPL30 (ribosomal protein L30)
- RPS27 (ribosomal protein S27)
- INTS6 (integrator complex subunit 6)
- S100A9 (S100 calcium binding protein A9)
- MYCN (MYCN proto-oncogene, bHLH transcription factor)
- NME2 (NME/NM23 nucleoside diphosphate kinase 2)
- TENM4 (teneurin transmembrane protein 4)
- RPL7A (ribosomal protein L7a)
- MED13L (mediator complex subunit 13L)
- DHX9 (DExH-box helicase 9)
- BCAS3 (BCAS3 microtubule associated cell migration factor)
- RPS11 (ribosomal protein S11)
- EXOC4 (exocyst complex component 4)
- RPL13A (ribosomal protein L13a)
- PPIG (peptidylprolyl isomerase G)
- CNTN4 (contactin 4)

Gene list: Proglumide_CHP-212
Proglumide perturbation in CHP-212 cell line (Tahoe Therapeutics)
